# torcetrapib 159325 human GSE15918 sample 3172

Organism: Homo sapiens
Source: Enrichr library Drug Perturbations from GEO
Set type: genes differentially expressed after treatment with a drug or compound
Resource: http://www.ncbi.nlm.nih.gov/geo/

Up-regulated or higher (413):
ACVR1B, ADAMTS1, ADORA2B, AFDN-DT, AFF4, AKAP5, AKIRIN1, ANKRD34C, ANKRD37, AP5B1, ARC, ARG2, ARL5B, ASAH2B, ASIC4, ATF3, ATP2B1-AS1, AVPI1, B3GALNT2, BAGE4, BBS4, BCO2, BDNF, BDNF-AS, BHLHE40,
BICD2, BTG2, BTG3, C11orf96, C21orf91, CARD8-AS1, CARNMT1-AS1, CBX4, CCDC183, CCDC184, CCN1, CCN2, CD55, CEBPD, CEBPZOS, CECR7, CEP170P1, CHAC1, CHMP4B, CIMIP2B, CITED2, CLK1, CLSTN3, CNST, COA1,
COG3, COQ10B, CPEB2, CPEB4, CREM, CRKL, CSRNP1, CSRNP2, CTH, CTRB1, CXADR, CXCL2, DCUN1D3, DDIT3, DDX53, DGKG, DKFZP586B0319, DKK1, DLX2, DNAJB1, DNAJB4, DNAJB9, DNAJC12, DSCAM, DUSP1,
DUSP14, DUSP16, DUSP2, DUSP3, DUSP8, EFNB2, EGLN1, EGR1, EGR2, EGR3, EGR4, EID3, ELAVL2, ELF1, ELFN1, ELP1, EMX2, ERF, ERRFI1, ETV1, F3, FAHD2CP, FBXO33, FBXW7, FDX1,
FERMT2, FGF9, FKBP10, FLJ46875, FLRT2, FNTB, FOS, FOSB, FOSL1, FOSL2, FOXC1, FOXF1, FOXJ3, FOXQ1, FRMD6, FTX, FUS, FZD10, GABARAPL3, GABRA3, GADD45A, GADD45B, GADD45G, GALNT4, GCNA,
GEM, GJB2, GLIPR1, GLRX, GNL3L, GNL3LP1, GPAT3, GPR137B, GPR3, GPR63, GREM2, GTF2I, GTF2IRD2B, H1-3, H4C3, H4C8, HAPSTR1, HBEGF, HECTD1, HIRA, HMGCS1, HMOX1, ID1, ID4, IER2,
IER3, IGFBP3, IL6R, IL6ST, IL7R, ING1, INHBA, INTU, IRS1, IRS2, ITPRID2, ITPRIP, JAM3, JOSD1, JUN, JUNB, JUND, KDM6B, KDM7A, KITLG, KLF1, KLF11, KLF2, KLF4, KLF5,
KLF6, KLF7, KLF9, KLHL28, KMT2C, KRT23, LATS2, LDAF1, LIF, LIMA1, LINC00473, LINC00622, LINC00632, LIPE, LMNB1, LOC100093631, LOC100127972, LOC100129917, LOC100132077, LOC100287039, LOC100288985, LOC100505728, LOC100505878, LOC100506295, LOC100506325,
LOC100506395, LOC100507226, LOC100507507, LOC100510649, LOC202025, LOC284242, LOC286437, LOC340340, LOC346887, LOC400692, LOC401317, LOC440434, LOC441454, LOC646626, LOC646903, LOC728024, LOC729680, LONRF2, LORICRIN, LY6H, LYVE1, MAFF, MAFK, MAP2K3, MAP3K14,
MAPK8IP1, MBNL2, MCL1, MED18, METRNL, MIA2, MIR21, MIR22HG, MITF, MPP3, MRTO4, MT-CO1, MTPN, MXD1, MYL12B, MYOT, NAB1, NAB2, NCKAP5L, NDEL1, NFIL3, NFKBID, NFKBIZ, NID1, NKAPP1,
NKX2-2, NKX2-5, NOL9, NPAS4, NPY6RP, NR4A1, NR4A2, NR4A3, NRARP, NUS1P3, OTUD4, OVOL3, OXTR, PAQR9, PARD3-DT, PCDHGB5, PCK1, PDE4B, PDE4D, PDK4, PDP1, PFDN6, PFKFB3, PGM2L1, PIM1,
PIM3, PIP5K1A, PLD6, PLEKHA2, PLEKHO1, PLK2, PMAIP1, PMEPA1, PNRC1, PPP1R15A, PRKCH, PTGER4, PTP4A1, PTPN14, PTPRH, PWAR5, PWWP3B, PYGM, RAB5C, RBBP9, RBM24, RC3H1, RCAN1, REL, RGCC,
RGMB, RGPD2, RGPD5, RGS2, RHOB, RHOU, RLF, RND1, RNF19A, RNF19B, RNF6, RNFT1, RSRP1, SACS, SAMD5, SCG2, SDE2, SERTAD1, SERTAD2, SGK1, SGMS2, SHC4, SIK1, SINHCAF, SIRT1,
SLAIN1, SLC19A2, SLC25A25, SLC2A14, SLC2A3, SLC35D3, SLC3A2, SLC71A3P, SMG1P3, SNAPC1, SNHG12, SNORA21, SNORA28, SOCS1, SOCS3, SOCS4, SOWAHC, SPATA2L, SPRY2, SRRM4, SSR3, ST3GAL1, STC1, STEEP1, STK17A,
STK26, STRAP, SZRD1, TAC1, TASP1, TENT4B, TENT5A, TENT5C, TFPI2, TGFBR1, TIMP3, TIPARP, TLCD3A, TMEM100, TMEM217, TMEM88, TNFAIP3, TNFRSF12A, TNFRSF19, TNFSF9, TOB1, TP53BP1, TPM4, TPP2, TRIB1,
TRMT2B, TSPOAP1-AS1, TUBB2A, TUFT1, UBALD1, ULBP3, VDR, VEGFA, VEGFC, VMP1, XRCC2, YOD1, YPEL4, YRDC, ZBED6, ZBTB21, ZC3H12A, ZC3H12C, ZCCHC4, ZDBF2, ZFP36, ZFP36L2, ZFY, ZG16, ZNF229,
ZNF331, ZNF37A, ZNF436, ZNF549, ZNF597, ZNF641, ZNF644, ZNF674-AS1, ZNF697, ZNF713, ZNF740, ZNF800, ZNF836

Down-regulated or lower (187):
PLPP6, HYLS1, LOC100130331, GIN1, ZNF114, LOC441052, PRR12, LILRA4, MIR100HG, SIX2, ZC3H10, GATA3, RAB11FIP5, KRTAP7-1, BORA, PRR15, ZKSCAN4, HYMAI, TXNIP, LOC100133039, SPEM1, ZNF700, LOC340107, ARRDC4, LOC100507486,
LOC100130285, MIR181A2HG, TRPM2-AS, SPSB2, TTC16, LOC100287081, EIF3C, BBS12, HDHD3, ZNF30, KIF23, NDP, KBTBD4, PDHA2, LOC100130911, ADRA2A, BCL11A, PARS2, TRIM56, IFT70B, RNF166, SOX12, ZBTB2, BIRC7, ZNF14,
LOC339352, DCP1B, SP6, MTERF1, ATP6V1G3, ZNF485, IFIT2, ZNF658, MYH3, ZNF57, SNAI2, ADAMTSL5, ZNF606, TRIB2, TMEM74, ASB8, WDCP, LOC102659288, LOC100272216, FBLN2, SLC16A6, SLC4A3, HHIPL1, C1orf74, ZNF792,
ZNF2, ZNF282, LOC100287529, LDLRAD4-AS1, RMI1, BBS10, GIMAP2, ARHGEF3, METTL18, CCR3, MEPE, HEXIM2, SMARCD1, DSPP, LOC286272, MIEF2, HES1, GTF2E1, CCL1, LOC100506553, FAM110A, TRIM32, LINC01148, LRTM2, WDR5B,
LOC729088, ZNF415, FOLR1, ZNF613, ENPP5, MID1IP1, LIMS2, TOB1-AS1, LINC00458, LOC285638, LRIG3, LINC00597, ZNF513, MAP1S, ZNF766, EDN2, WDSUB1, ADGRB2, ZNF624, ZNF786, NRIP1, DUSP6, ZNF329, LOC284926, YEATS4,
CPNE9, RIMBP3C, MACIR, AUNIP, DAB2, FLJ16779, CD207, SOX8, LOC101929384, VLDLR, ZNF112, ZSCAN2, EFNA4, DUX4L8, CFAP263, CDK18, PCTP, ZNF560, DAND5, SLC5A11, ID2B, WNT4, ZNF416, ZNF284, ZNF687,
HCG4, LINC00293, LINC00472, ZNF879, C20orf173, ZNF578, ZNF285, LOC100505712, ZNF260, TBC1D10B, ZNF572, KCTD14, ZNF501, DLX3, SEMA3G, RNF175, ZNF623, ID3, LINC00958, USP35, ARRDC3, FAM181B, NPPB, PLCD4, ZMYM1,
LOC100129089, MT-CO3, TAC4, DDIT4L, HOXA13, MAFB, HILPDA, CNDP1, ZNF526, ZNF256, LINC00482, ZNF813

Study: GSE15918
